Organism: Homo sapiens
Source: BioGRID ORCS
Library: Human Improved Genome-wide Knockout CRISPR Library (CRISPRn, knockout, Cas9)
Format: Pool, phenotype screen
Genes scored: 334
Analysis: MaGeCK
Study: Yang J (2023), PMID 36724073

Hits (334):
SPPL3, TSPAN8, MGAT1, MGAT2, MON2, NPTN, RHOB, WDR36, KXD1, EIF3E, SOWAHB, BTBD2, PAX9, VCPKMT, STK36, SLC16A1, CEP85L, MEGF9, KLF3, CST2, SEC61A1, CDK15, NABP1, ZNF546, GBF1,
RETREG1, SGMS1, RASEF, RAB2B, BACE1, IRF2BPL, HARBI1, CFAP161, GPR18, SFN, ELP3, TTYH2, RNF128, TMEM201, DAOA, CCDC47, RBM12, EID1, HSD3B7, JUP, RCL1, PPIAL4G, NDUFS1, CDH4, DOCK8,
ZC2HC1C, PLPPR5, MRPL30, PSMA7, MT1E, SLC66A1, TRIM60, PI4KB, NOSTRIN, TAP2, ARMH3, KLF5, TMEM208, CPVL, ORC2, PRAMEF4, TIMM44, LAMB1, UBXN4, RNF114, RPS16, ZNF75D, CPSF3, HJV, ALDH3A2,
TTK, ATP5IF1, CD5L, TREX1, SLC15A1, GRHL3, SF3A2, POLR3E, CNOT9, PNCK, ARSJ, MAD2L1, ZNF346, FCGBP, PRR25, NCKAP1L, RDH16, TCN1, NCMAP, TNFSF11, MITD1, LRRC56, RIOK2, ALAS2, THBS3,
RPL8, TCOF1, STON2, GPRASP2, UBQLN1, SNRPF, WDR82, DSG3, VANGL2, RBMX, TPT1, SPINK2, MDP1, PRTN3, SLC30A9, CCDC86, TRIM3, HEXB, MS4A15, H1-2, SIX2, SYT14, TBC1D10B, CLEC6A, CPXM2,
CYP3A5, ISCA1, ZNF157, HECTD1, CRYM, LRRC10B, LHCGR, PSENEN, KCNH6, MPND, RAC1, LSM12, HTR3C, ACVR1, USP17L12, SULT6B1, SYT11, ERCC8, BHLHA15, LHX1, PRSS8, PTGR3, LAGE3, MTREX, MTX2,
XRN1, CFC1, NUP160, FUBP3, RPS18, ITGB3BP, CCT6A, GORASP2, MIS12, WRN, COPB1, TRARG1, ZNF726, TSGA13, LUC7L3, ARHGEF2, STMND1, CARS1, PLEKHG2, PATJ, ACSL3, PHC2, DDX49, TMC2, RPH3A,
BSN, GDPD3, POLR2J3, BRD9, CALHM4, ARHGAP15, COPS6, AKR1E2, BCORL1, GSTA3, F8A1, NLE1, SIK2, AJUBA, RMP64, AHCTF1, ARIH2, ARNT, COL6A3, ABCC12, ACAP2, GYS1, LRRC15, KCNJ14, XAGE5,
CAND1, PDCL2, ZMAT2, CIMIP2B, ZNF615, APOF, MIX23, GAS8-AS1, MMADHC, DIAPH1, MRPL34, HDGFL2, C6orf52, TP53TG3, DHX35, ZNF843, JAK1, DLX6, MYOZ2, CLCN6, RBL1, UGP2, ZFP82, ZNF695, ACO2,
AAMP, IRAK1BP1, KLHL17, DEFB110, ZNF782, PCDHA10, GTF3C1, TSPAN16, NTHL1, LORICRIN, DENND4C, LDHD, PANK2, EPHA6, RPL12, ANP32D, COL4A5, SYTL5, CCN1, PPAN, SCYL2, PHLDB2, DDRGK1, OGFOD2, RING1,
CNGB3, PIGL, ITFG1, ZNF253, KLHL18, SPEG, HDHD2, PRB1, SCNM1, TINF2, LGALS9B, FXYD2, CAPZA1, MED20, ZNF569, PBX2, DDX47, SCAF11, WBP2NL, SPIN4, ZDHHC3, FOXN3, IQCB1, RAP1GDS1, EIF3I,
CARMIL1, NOD2, TMC8, LIPH, FSTL4, TOM1L2, DRD5, EXOSC3, PGA4, ABHD18, DHCR24, F2RL2, SMIM18, AGR3, NUP62CL, RRAGA, ADGRE5, ICAM5, NDOR1, ESCO2, POLR3D, GPRIN2, TNFRSF21, DARS2, FAM43A,
ZNF683, CBR4, OTOA, TBCC, FOXL2NB, GXYLT2, DMPK, VPS29, FAM167B, B3GNT5, H2BC9, SPATA9, BLZF1, POLQ, BTNL3, PSMD13, NXF1, SYT16, KRTAP22-2, ODF2, PAQR6, SASH1, ZNF490, EZH1, PVR,
CFAP69, LAMP2, CAPN6, AUTS2, TIMM23, RCC1, MRPL10, FBXO32, BMX

Screen: Regulation of cell-surface TSPAN8 expression in MEC
KO of the hit gene results in low TSPAN8 surface expression, suggesting the gene plays a role in tetraspanin surface expression
Cells: MEC (Cancer Cell Line)
Setup: Timecourse, 8 Days
Phenotype: protein/peptide accumulation
